Organism: Mus musculus
Source: Enrichr library RNA-Seq Disease Gene and Drug Signatures from GEO
Set type: genes differentially expressed between conditions of a GEO RNA-seq study
Resource: http://www.ncbi.nlm.nih.gov/geo/

Up-regulated or higher (497):
Ccnb2, Lmnb1, Itm2b, Cxcr4, Spcs2, Thy1, Runx1, Pgam1, Pitpnm2, Hprt1, Hmgb1, Tardbp, Ccnd3, Eif4h, Gnb4, Nsd2, Arpp21, Ran, Pfkl, Mdh1, Hdac7, Srsf7, Pde10a, Clic1, Eif4g1,
Tpt1, H2-T13, Cs, Map4, Smc3, Bub3, Clic4, Ldha, Bzw1, Baz1b, Mcm3, Fcho1, Atad2, Rpl13a, Pcbp2, Rag1, Stk3, Rnf157, Dhx15, Tipin, Dnajc9, H2-T3, Slc38a6, Canx, Dut,
Tmem151b, Topbp1, Ets2, Pycard, Gmnn, Srsf10, Mat2a, Sfpq, Atf4, Kpna2rt, Trbc1, Mki67, Pkm, Cnbp, Eif5a, Ctbp1, Nebl, Ifngr1, Tra2b, Gm5641, Suz12, Hnrnpl, Itga6, Pds5a, Ccnb1,
Fbxo5, Smarca5, Tle5, Nsg2, Atp2a2, Pcbp1, Rpl10, Hdlbp, Colq, Ctcf, Creld2, Cdk2, E2f8, Tubb5, Shmt2, Ptma, Rnf187, Pfkp, Psip1, Sec61a1, Cfl1, Erdr1x, Raver1, Mcm2, Dck,
Asf1b, Arhgdia, Agfg2, Snd1, Hsp90aa1, Tspan2, Lipa, Azin1, Rpl14, Pnn, Rad21, Hnrnpa2b1, Zdhhc8, Pa2g4, Cdc45, Cox8a, Hsp90ab1, H2ax, Foxm1, Atp5pb, Hyou1, Rorc, Rpl8, Rhoa, Prkcb,
Pdia6, Aurkb, Atp5f1a, Ubald2, Fkbp1a, Maz, H2az2, Rab3gap1, Rpl10-ps3, Atad5, Cnot8, Ube2s, Eif4a1, Calm3, Tcf19, Hmgn1, Cbx5, Hnrnpd, Aldh9a1, Gsk3a, Ap2m1, Endou, Rpn1, Uba52, Cdk4,
Epb41l2, Cdk1, Txn1, Hells, Usp1, Nuf2, Rag2, Ppp1cc, Oaz1, Rdh10, Xbp1, Ubtf, Hnrnpa1, Cks2, Anp32a, Cd4, Ubb, Hnrnpdl, Ncapg2, E2f2, Ezr, Magt1, Eif4a3, Rcc2, Atp5mc3,
Nusap1, Anp32b, Dynll1, Lck, Hnrnpf, Ybx1, Btg1, Calu, Mcm5, Lmo4, Ncaph2, Ppp1ca, Actb, Atp5f1b, Nono, Cbx3, H2az1, Cdc6, Clspn, Csrp1, Casp2, Prc1, Ddost, Tuba1b, Gm13394,
Pdia4, Zbed4, Tmpo, Smarcd2, Stt3a, Snrnp70, Tap2, Rabggtb, Trim59, Gnb2, Rrm2, Gpi1, Dpp4, Cep250, P4hb, Hsp90b1, Timm23, Snrpb, Sumo2, Marcks, Skp1, Arhgap11a, Rtn3, Tmed2, Rps16,
Mad2l1, Cdt1, Cd6, Itgal, Desi1, Srebf2, Stip1, Anp32e, H3f3b, Arf1, Srsf2, Gapdh, Calm2, Ddx39b, Cdca3, Surf4, Rangap1, Il16, Ints7, Slc7a5, Rbm3, Rdx, Aars1, Rpl36al, Slbp,
Gm10123, Bsg, Cdkn2c, Ywhae, Ube2d3, Srsf5, Morf4l1, Rbbp4, Syncrip, Nucks1, Spcs3, Atxn2l, Fen1, Srsf3, Xpo1, Tubb4b, Mbnl1, Lig1, Sf1, Ccna2, Tfdp1, Pten, Tkt, Trim28, Rpa2,
Gm7336, Hnrnpa0, Mdp1, Ddx39a, Cnot6, Tuba1a, Prelid1, Ubqln1, Dnajc7, Manf, Bub1b, Insig1, Slc29a1, Tpm3, Eno1, Ywhah, Ap3s1, H2-T10, Gm10182, Rps13, Mthfd2, Fdps, Hnrnpm, Dnmt1, Srsf4,
Atp2a3, Trib2, Hmga1b, Sh2d1a, Gpr162, Birc5, Hmga1, Eno1b, Timeless, Fkbp5, Ncapd2, Tpi1, Raly, G3bp1, Abhd2, Tcf7, Hnrnpab, Herpud1, Ppp1cb, Nasp, Mlf2, Hspa5, Alyref, Top2a, Kpnb1,
Tyms, Sla, Mtch1, Mcm6, Nup62, Prdx1, Myb, Gnai2, Papola, Eif1, Tacc3, Ppia, Mia2, H2-T22, Phgdh, Aars2, Fus, Arl6ip1, Hmgb2, Aldoa, Ptbp1, Nfatc3, Rrm1, Xrcc6, Ube2i,
Ptpn22, Uba2, Rps14, Srsf6, Actg1, mt-Co3, Zfp706, Tpm3-rs7, Pcna, Arcn1, Them6, Rmnd5a, Cdv3, Cnp, Edem1, Sdf2l1, Anapc5, Rps3, Rbbp7, Ywhaz, Bcl11b, Cdca8, Tk1, Slc38a2, Rpl9,
Ywhaq, Stmn1, Pfn1, Eri1, Dnajc3, Ptp4a2, Cbfb, Gm13237, Pag1, Calr, Lat, Cdc20, Snu13, Cox6a1, Ezh2, Nucleolin, Atp6-ps, Cd8a, Nap1l1, Hnrnpk, Ptprc, Rbl1, Hmgn2, Cd3e, Akr1a1,
Uhrf1, Mxd3, Hnrnpul1, Serf2, Ppib, Ptms, Spint2, Zfp367, Reep1, Ly6e, Actr3, Gm21596, Dtymk, Hdgf, Serp1, Lmf2, Idi1, Gspt1, Mapkap1, Slc25a5, Mcm10, Tuba1c, Srsf1, Serbp1, Gtf2h4,
Ipo5, Oat, mt-Nd1, Ssrp1, Ssr1, Mcm4, Kif11, mt-Cytb, Atp1a1, Mdh2, Cd8b1, Eif4g2, Rpl41, Mrpl18, Ssr3, Rpn2, Macroh2a1, Pold1, Dnajb11, Lbr, Ldhb, Egln1, Ivns1abp, Tube1, Calm1,
Cyb5a, Tsc22d4, Rps29, Tcp1, Il12rb2, Cd3g, Hnrnpu, Hnrnpa3, Dtl, Pbk, Prep, Atp5pd, Ppp2ca, Tcf3, Notch1, H3f3a, Psma6, Ubb-ps, Hnrnph1, Fbln1, Dek, Chaf1a, Incenp, Gpc1, Smc2,
P2rx1, Eef1g, Pdia3, Mcm7, Psat1, Lbh, Prps2, B2m, Srebf1, Hnrnpr, Pgk1, Racgap1, Banf1, Coro1a, Gm28661, Mlec, Rps3a1, Jpt1, Adgre5, Tnfrsf8, Lman2, Fau

Down-regulated or lower (498):
Bltp1, Trmt9b, Aak1, Abcc5, Abcf2, Abcg1, Abi1, Abtb1, Acin1, Acot7, Acss1, Actn2, Adam17, Adar, Adk, Adnp, Aff1, Aff3, Aff4, Ago2, Ahcyl2, AI314180, Ak4, Ak5, Akap13,
Akna, Akt3, Aldh2, Alms1, Ampd2, Ankrd11, Ankrd22, Ankrd50, Antxr1, Arhgap15, Arhgap19, Arhgap21, Arhgap35, Arhgap4, Arhgap45, Arhgdib, Arhgef6, Arid1a, Arid2, Arid4b, Arl15, Arrdc3, Ash1l, Atf6, Atf7ip,
Atxn10, B4galt1, Bach1, Bambi-ps1, Baz2a, Bex1, Bicra, Blmh, Bptf, Brd1, Brwd3, Btg2, Cacna1b, Cacna1c, Cacna1e, Cadm1, Camk2d, Camk4, Cbl, Ccng2, Cd27, Cd28, Cdc14b, Cdc25b, Cdc50a,
Cdk17, Cecr2, Celf2, Cerk, Cers6, Cfap74, Chchd3, Chd1, Chd2, Chd3, Chd4, Chdh, Cldn4, Cnot2, Cnot6l, Coro7, Cox7a2l, Coxfa4, Cpt1a, Ctdsp2, Ctla4, Ctse, Ctsl, Cyfip2, Cytip,
Nopchap1, D430041D05Rik, Tmem131l, Dap, Ddb1, Ddx17, Ddx3x, Ddx5, Ddx6, Dgka, Dgkd, Diaph3, Dnah8, Dnajc15, Dntt, Dock2, Dock8, Dusp11, Eef1a1, Eef1b2, Eef2, Eeig1, Ehmt2, Eif3e, Eif3h,
Eif4a2, Eif4b, Eif4ebp2, Elf1, Elf4, Elfn2, Eloa, Emb, Ep300, Epb41, Ephb2, Epsti1, Erbin, Erc1, Ern1, Esyt2, Etv5, Exoc2, Washc2, Fam53b, Fam78a, Fbxl12, Fbxl17, Fbxl20, Fbxo11,
Flna, Fmo1, Foxo3, Foxp1, Frs2, Fryl, Fut8, Fyb1, Gabarapl2, Gadd45g, Gata3, Gdpd3, GM10040, Gm10052, Gm10275, Gm10288, Gm15459, Gm15500, Gm42927, Gm45062, GM9864, Gmfg, Gnai3, Gramd1a, Grap2,
Greb1, Greb1l, Grk2, Gse1, Gzma, H1f0, H2-D1, H2-Q1, H2-Q10, H2-Q2, H2-Q5, Haus3, Hdac5, Hectd1, Heg1, Herc1, Hmbox1, Hspa8, Ica1l, Id3, Ift80, Igfbp7, Ighm, Ikzf1, Il17ra,
Il17rb, Il6st, Il7r, Inpp4b, Iqgap1, Itga4, Itgam, Itk, Itm2a, Itpkb, Itpr2, Jak1, Jakmip1, Jarid2, Jmjd1c, Jund, Kansl1, Kat6a, Kcnf1, Kctd10, Kctd12, Kdm3b, Kdm4a, Kdm5a, Kdm6b,
Kdm7a, Kidins220, Kif21b, Klhl24, Klhl6, Kmt2a, Kremen1, Ktn1, L3mbtl3, Lamp2, Laptm5, Lars2, Lasp1, Lcp1, Lcp2, Ldlrad4, Lgals9, Lig4, Lnpep, Lrch3, Lrp10, Lrrc8d, Ly6c1, Lyst, Lztfl1,
Macf1, Madd, Man2a1, Map4k4, Mapk1, Mbp, Mbtd1, Mcl1, Mdm4, Med12, Med13, Med13l, Mef2a, Mef2d, Mgat5, Micu1, Mideas, Miga1, Mknk2, Mns1, Mprip, Msh6, mt-Atp6, mt-Co1, mt-Co2,
mt-Nd2, mt-Nd4, mt-Nd4l, mt-Nd5, Mtmr12, Mxd4, Myh9, Myl12a, Myl12b, Myo1f, N4bp2, Nckap1l, Ncoa2, Ncoa3, Ndrg3, Nedd4, Nfat5, Ngfr, Nipbl, Nisch, Noct, Nop53, Npc2, Npnt, Nr3c1,
Nr3c2, Nr6a1, Nrip1, Numa1, Otulinl, P2ry10, Patj, Pbxip1, Pcmtd2, Pcyt1a, Pdcd4, Pdha1, Pecam1, Phf2, Phf21a, Phrf1, Pik3cd, Pik3ip1, Plcb2, Plec, Plekha8, Pnpla7, Polr2a, Ppm1e, Ppm1h,
Ppm1l, Prkca, Prkcq, Prkd2, Prr13, Prrc2a, Prrc2b, Prune1, Psap, Ptk2b, Ptpn14, Rack1, Ralgps2, Ranbp10, Rapgef6, Raph1, Rasal3, Rassf2, Rbm38, Rcor1, Rere, Rfx7, Rictor, Rnf114, Rnf125,
Rnf145, Rnf19a, Rora, Rpl10a, Rpl11, Rpl18, Rpl23, Rpl23a, Rpl26, Rpl3, Rpl3-ps1, Rpl4, Rpl7, Rplp0, Rps2-ps10, Rps4x, Rps5, Rps6, Rps6ka3, Runx2, Saraf, Sav1, Scaf8, Scarb2, Scml4,
Selenop, Sema4b, Sema5a, Serinc3, Serpine2, Serpini1, Sesn1, Setd1b, Setd2, Setd5, Setd7, Setx, Sgip1, Sh3bgrl2, Sh3kbp1, Sipa1l1, Skap1, Slc10a5, Slc12a6, Slc12a7, Slc16a1, Slc1a4, Slc28a2, Slc35d1, Slc38a1,
Slc41a1, Slc43a1, Slc44a1, Slc4a7, Smad3, Smarca4, Smc4, Smg1, Snrnp200, Son, Sox4, Sp100, Spata13, Spats2, Sppl2a, Sptbn1, Srcap, Srpk2, Srrm2, St6gal1, Stambpl1, Stap1, Stat3, Stat5a, Stat5b,
Stk4, Strip1, Susd6, Tapt1, Tcf12, Tdrd3, Tecpr1, Tent5c, Tet3, Tfrc, Themis, Tiparp, Tlk1, Tln1, Tmem263, Tmem72, Tnfrsf19, Tnks2, Tnrc6b, Top2b, Tox, Tpt1-ps3, Trim56, Trip12, Trp53inp1,
Trps1, Trrap, Ttc38, Ttll12, Tubb2a, Tubb2b, Tut4, Txlng, Txnip, Ubc, Ube2d2a, Ube2h, Ube4a, Ubr4, Usp11, Usp22, Usp9x, Utrn, Vcp, Vdac3, Vps13d, Vti1a, Wasf2, Wdr12, Wdr26,
Wdr31, Wdr33, Wdr6, Wdr81, Wipf1, Wnk1, Xrn1, Zbtb16, Zc3h4, Zc3hav1, Zdhhc20, Zfp217, Zfp280d, Zfp36l2, Zfp704, Zfyve28, Zfp148, Zfp292, Znrf1, Znrf2, Znrf3, Zswim8, Zyg11b

Gene set: Notch1 T lymphocyte read article GSE66147
Study: GSE66147
